# ATM KNOCKOUT MOUSE GSE23116 SAMPLE 1903

Organism: Mus musculus
Source: KEA3, kinase perturbations GEO library
Content: genes that change after a single kinase is perturbed (GEO study)

Genes (299):
1600029I14Rik, 1700007J24Rik, 2610001A08Rik, Krt90, 4930448F12Rik, Gm16527, 5031426D15Rik, 6230414M07Rik, 6330415B21Rik, 9130022E09, A130042O14RIK, A1cf, A330008L17Rik, A330106F07Rik, Abcc9, Acadm, Ace2, Ackr1, Adamts15, Adgre1, Adh4, AF251705, Agtr1b, Agtr2, Aif1,
Akr1c21, Angptl1, Ano9, Apol7c, Arhgap25, Arhgap9, Arl11, Asb9, Atm, B230206L23Rik, B4galnt2, BC048671, Bcl11b, Bcl2a1b, Bnc1, Brinp3, Btk, C1qa, C1qb, C1qc, C1qtnf7, Gm13986, C3ar1, Ccl12, Ccl3,
Ccl4, Ccl6, Ccn3, Ccr5, Ccr7, Cd14, Cd300e, Cd300lf, Cd36, Cd46, Cd52, Cd72, Cd84, Cdh1, Cdh5, Cdkn1c, Ces4a, Cfd, Cidec, Ckm, Clca1, Clca2, Cldn11, Clec1a, Clec3b,
Clec4b1, Clec4d, Clec4n, Csmd2os, Ctla2a, Ctla2b, Ctss, Cx3cr1, Cygb, Cyp4b1, D4Ertd681e, Des, Dlk1, Dmrt2, Dnai2, Dock2, Dppa1, E030026E10Rik, E330037M01Rik, Ear10, Ebi3, Egfl6, Eif2s3y, Emx2, En1,
Fam110c, Fcer1g, Fcgr1, Fcgr2b, Fcgr3, Fcrl2, Fermt3, Fmo4, Folr2, Fpr1, Gab2, Gatm, Gbgt1, Gjb6, Gjc2, Gm15498, Gm16367, Gm16499, Gm5084, Gm5478, Gm9895, Gml, Gpbar1, Gpr88, Gpsm3,
Grem2, Haao, Hcar1, Hcls1, Gml2, Hk3, Hoxc8, Hoxd1, Hsd11b2, Htra4, Igfbp6, Igkv4-55, Il12b, Il31ra, Inpp5d, Irf8, Irx1, Irx2, Kcnh6, Kcnj8, Kcnu1, Kera, Kif26a, Kit, Laptm5,
Lcp1, Ldb2, Lhx8, Lilrb4a, Lpl, Lpxn, Lrfn2, Lyl1, Lyve1, Lyz1, Lyz2, Mcoln2, Mixl1, Mpz, Ms4a6b, Ms4a6d, Ms4a7, Msln, Msr1, Mup3, Mup4, Mup5, Mup8, Myl2, Myo1f,
Myo1g, Nat3, Ncf1, Ncf2, Ncf4, Nckap1l, Nkain4, Nkx2-1, Npy1r, Ear1, Ear3, Nrg4, Nrros, Nxnl2, Nxph1, Or5m10b, Or8k21, Or8k23, Or4a72, Or4g16, Or1ad6, Or5b24, Or2c1, Or9q1, Or5ac21,
Or10j3, Or6aa1, Or2ak7, Or5p55, Or10h1b, Or52ab7, Or13a28, Or7g32, Or8g4, Olr1, Otx2, P2ry10, Pah, Papln, Pcsk9, Pdc, Pgm5, Pik3cg, Pilrb1, Pirb, Plac1, Pld4, Pldi, Pln, Pmch,
Pom121l2, Ppcdc, Prl3a1, Prokr1, Ptgds, Ptger2, Pth, Ptk6, Ptn, Qprt, Rac2, Ranbp3l, Rcvrn, Rdh1, Reg3a, Reg3b, Reg3g, Ren2, Rgs1, Rpl39l, Sash3, Sectm1a, Sema5a, Serpina1d, Serpind1,
Sfrp1, Siglec1, Slc13a4, Slc15a3, Mup1, Slc47a1, Slc6a13, Slitrk1, Speer4b, Speer9-ps1, Spesp1, Spink8, Sptssb, Sst, Stab1, Syt13, Syt14, Sytl5, Taar2, Tas1r2, Tas2r102, Tbccd1, T, Tcf23, Ear7,
Tie1, Tnfaip8l2, Tlr7, Tmeff2, Tnfsf14, Tnxb, Trem2, Tril, Trim10, Twist2, Tyr, Tyrobp, Unc45b, Unc93a, Vav1, Vax2, Vegfd, Vmn1r49, Vmn2r89, Vtn, Wdfy4, Wnt6, Wt1, Reg1
